Organism: Homo sapiens
Source: Enrichr library Table Mining of CRISPR Studies
Set type: hits from tables of published CRISPR screens

Genes (14):
ADH1A, APOE, B2M, CCR5, DMD, HBB, PCSK9, PDS, PRF1, PRKDC, TET1, TET2, TET3, TYR

Gene list: Targeted cas crispr list genes, PMC4483309 (Table1)
Study: PMC4483309
